Larp7 Ros Sensor Enhancing GSE155898 2
Mus musculus, Enrichr library RNAseq Automatic GEO Signatures Mouse

Study: GSE155898
Set type: genes differentially expressed between conditions of a GEO RNA-seq study

Up-regulated or higher (249):
Wdr72, Pbk, Dsn1, Eda2r, Plekha4, Map1b, Mmp23, Lamc2, Erc2, Fgl2, Vcf2, Spc25, Grhpr, Gdf6, Slc25a1, Ptgr1, Skap2, Knstrn, Adamts2, Uck2, Mt2, Cyp2e1, Col8a1, Zdhhc2, Loxl2,
Dcaf17, Slc1a3, Nubp1, Gdf15, Tnfrsf23, Thbs4, Myh7, Zfp593, Kcne1, Aldh1a3, Rtn4, GM10040, Ccn2, Bend4, Ctsk, Mlana, Nppb, Tubb3, Fzd1, Cep192, Kif11, Tnnt1, Gcnt1, Nppa, Clca3a1,
Col14a1, Tpx2, Bcl2, C3, B4galnt1, Rorb, Timp1, Rab31, Itgbl1, Slc38a1, Slc38a4, Fstl3, Slc17a7, Tnfrsf12a, Mllt11, Egr3, Ccnb1, Mrip-ps, Crlf1, Psat1, Fam131c, Shisa4, Comtd1, Col4a3, Ctdsp2-ps,
Lgals3, Itga4, Phlda3, Gxylt2, Ccdc68, Ubash3b, Eln, Gria3, Haus8, Ccl8, Plcg2, Limk2, Tbc1d8b, Dpysl3, Nudt5, C1qtnf6, Acta1, Gm5559, Itih5, Col1a1, Cdon, Lmbrd2, Postn, Ccnd2, Plac8,
Jpt1, Myc, Ckap2, Tcf19, Cdc25b, Nmrk2, Ankrd23, Top2a, Fzd2, Tmem171, Shmt1, GM20425, Tmem63c, Cdca8, Septin6, Uchl1, Chml, Ccdc136, Fbn1, Rtp4, Pcbd1, Met, Tnip1, Gpr39, Otulin,
Dipk2a, BC022687, Lman1l, Gm6644, Tgfb2, Dio2, Sfrp2, 1500009L16Rik, Ccdc194, Bambi, Upp1, Adamts12, Tdrp, Lhfpl2, Mki67, Plekha7, Kpna2rt, Mt3, Cilp, Fkbp11, Mybpc2, Lox, Ptk2b, Col1a2, Col6a1,
Gas2l3, Sdc1, Itih2, Col3a1, Ncapg2, Ccl12, Lrp11, Krt18, Exoc4, Phf11b, Panx1, Hbegf, Pygl, Il1rn, Tspan17, Tent5b, Phgdh, Jsrp1, Septin1, Fmn1, Prkcz, AI593442, Tnc, Pemt, Trim47,
Gask1b, Cadm1, Psrc1, Sox12, Adipoq, Nipsnap3b, Phldb2, Mal, Cdk1, Cobl, Igkc, Shd, Vcan, Ankrd35, Col5a2, Arhgap9, Pcolce, Cdca3, Neto2, Cyp1b1, Ptpn13, St14, Cks2, Ankrd45, Ccn5,
Serpina3n, Ncam1, Snap91, Lrp8, Gm6548, Dact3, Akr1b8, Cdc20, Frzb, Sprr1a, Arhgef28, Fstl1, Scn1b, Renbp, Masp1, Ccnb2, Aff3, Tmem51, Kif23, Ankrd1, Gramd1c, Ptgds, Mcm5, Strn, Nrg1,
Morn4, Napepld, Pamr1, Ifi27l2a, Atp6v0a4, Ccdc92, Mttp, Kif20b, Tfcp2l1, Cdkn1a, Cenpe, Kif26b, Hagh, Nusap1, Tuft1, B3glct, Asl, Ppm1e, Fgf11, Pde3b, Prc1, Epn3, Asns, Efhd2

Down-regulated or lower (250):
Cbfa2t3, Trpv4, Erbb4, Nmnat3, Cngb3, Gon4l, Pfkfb1, Pdss2, Ces1d, Fahd2a, Itgb6, Polq, Kcnd2, Nfkbia, Lyrm7, 2010001K21Rik, Klhl38, Oxld1, Trabd2b, Lrrc4b, Kcnj8, Ifrd2, Tesc, Cd300ld5, Tgfbr3l,
Gal3st3, Hadha, Nipsnap2, Maob, Dalrd3, Magi2, Gm6505, Sbk2, Cd28, Ak4, Tchh, Lims2, Rnf113a2, Hadh, Decr1, Cdpf1, Sil1, Ppl, Smco1, Acadsb, Etfbkmt, Fam131a, Astn2, Tbc1d10c, Nnt,
Slc40a1, Slc2a12, Cacna1s, Coq8a, Prrt1, Tcim, Bphl, Akap7, Hadhb, Ivd, Slc24a3, Ift81, Gadd45a, Efnb3, Crat, Gcdh, Gatb, Alox5, Il2ra, Kbtbd12, Myoc, Slc60a2a, Ldhd, Rhbdl3, Mkrn2os,
Pcdhga1, Adh1, Mccc2, Mpv17, Rnaseh2c, 0610009L18Rik, Ablim2, Acbd7, Dcun1d2, Vtn, Yipf7, Nrn1, Zrsr2-ps1, Mid1ip1, Ano10, Trappc6a, Pcca, Strit1, RP23-234F23.1, Ccn3, Kcnj2, Hdac11, Lingo3, Tlcd3b, Kyat3,
Immp2l, Apba2, Polr3g, Osgin1, Gpt2, Bckdha, Phyhd1, Sfrp5, Miso1, Ung, Eepd1, Pink1, Nudt6, Kcnv2, Asb14, Sgk1, Lamb3, Lrrc24, Rapgef4, Foxo4, Ddc, Plbd1, Rbfox1, H2af-ps2, Egflam,
Cited2, Dut, Ctnna3, Trp63, Pkia, Gfm1, Mtg2, Oard1, Kcnj3, Acadm, Slc46a3, Whrn, Exoc2, Pgf, Capn3, Frmpd3, Blcap, Gm6969, Il15, Ttll1, Acot7, Capza1-ps1, Rmnd1, Lrch1, Cep85,
Acaa2, Acp6, Poln, Mme, Cdh22, Klf15, Etfa, Ccl21f, Mmab, Prl8a1, Gm7887, Stom, Scn10a, Zp2, Mrgprh, C1qtnf9, Mylk4, Mettl26, Armc2, Cirbp, Avpr1a, Asb15, Dpyd, Ndufv1, RP23-389K5.5,
Rnf166, Rsbn1, Hsd17b8, Dmd, Wfikkn2, Spry1, Cox7a1, Misp3, Mgme1, Ctla4, Suclg2, Cacng6, Gm10762, Rtn4ip1, Fbp2, Trip10, Acads, D830039M14Rik, Slc2a4, Lrrc14b, Asb18, Kif6, Slf1, Rpl3l, Mctp1,
Magix, Gm28557, Epm2a, Wnk2, Kcnn2, Angptl3, Coq2, Ipo13, Acat1, Aldob, Angpt1, Cd99l2, Rilp, Dnaaf3, Lrrc15, Ech1, Amy1, Mmut, Cdk18, Cyp4b1, P2ry1, Adamtsl3, Apbb1, Bcl2l11, Armh4,
Tbx5, Gm14416, Phkg1, Fam107a, Tmem143, Fosb, Cd209f, Gfra4, Mtus2, Lifr, Cdnf, Cpt2, Art4, Fgf9, Cenpf, Cradd, Ca4, Aldh6a1, Lgi1, Acot1, Cep63, Atl2, Eci1, Helt, P2ry14
